# CPC017 HT29 6H-wr 216174-10.0

Organism: Homo sapiens
Source: Enrichr library LINCS L1000 Chem Pert
Set type: genes differentially expressed after treatment with a drug or compound
Resource: https://clue.io/

Up-regulated or higher (27):
SYNGR3, B3GALT1, TBXA2R, AMZ2, EBLN2, ANKRD12, STAMBP, CDHR1, CLN3, ADGRB1, BATF, PTK2B, C6orf62, DSG2, DNTTIP2, TSPAN3, CEP97, SMC1A, SQOR, APBB2, ICAM3, MBNL2, ERLIN1, TMEM258, AMT,
CTNNAL1, ALDOB

Down-regulated or lower (35):
- AURKA (aurora kinase A)
- BCAR3 (BCAR3 adaptor protein, NSP family member)
- CAPN9 (calpain 9)
- COLGALT2 (collagen beta(1-O)galactosyltransferase 2)
- DKFZP434A062 (uncharacterized LOC26102)
- DPF2 (double PHD fingers 2)
- DTNA (dystrobrevin alpha)
- DYNC1LI2 (dynein cytoplasmic 1 light intermediate chain 2)
- ERBB3 (erb-b2 receptor tyrosine kinase 3)
- HAVCR1 (hepatitis A virus cellular receptor 1)
- HHEX (hematopoietically expressed homeobox)
- IDUA (alpha-L-iduronidase)
- INF2 (inverted formin 2)
- INO80B (INO80 complex subunit B)
- KCNMA1 (potassium calcium-activated channel subfamily M alpha 1)
- KCNN4 (potassium calcium-activated channel subfamily N member 4)
- KLHL26 (kelch like family member 26)
- L1CAM (L1 cell adhesion molecule)
- LMO4 (LIM domain only 4)
- NR0B1 (nuclear receptor subfamily 0 group B member 1)
- NR0B2 (nuclear receptor subfamily 0 group B member 2)
- OR10J1 (olfactory receptor family 10 subfamily J member 1)
- PPP2R5D (protein phosphatase 2 regulatory subunit B'delta)
- RREB1 (ras responsive element binding protein 1)
- SIGLEC8 (sialic acid binding Ig like lectin 8)
- SPICE1 (spindle and centriole associated protein 1)
- SYNRG (synergin gamma)
- TJAP1 (tight junction associated protein 1)
- ZNF329 (zinc finger protein 329)
- ZNF821 (zinc finger protein 821)
- ZNF83 (zinc finger protein 83)
- ZNF91 (zinc finger protein 91)
- ZWILCH (zwilch kinetochore protein)
- ZWINT (ZW10 interacting kinetochore protein)
- ZXDC (ZXD family zinc finger C)
